Organism: Mus musculus (genes given as human orthologs)
Source: ChEA3 benchmark signatures
Content: genes that go down after a single transcription factor is knocked out, knocked down or overexpressed (GEO study)

Genes (238):
ADORA2B, AHRR, AKAP8, ALDH3A1, ALDH3A2, ALDOA, ANK1, ANKRD10, ANPEP, ANXA5, AP3D1, AQP9, ARHGAP20, ASB2, ASPHD2, ATOSA, ATP10D, AVIL, BST2, BTG1, CADM3, CALCA, CAPN2, CCDC107, CCDC32,
CCL4, CCND2, CCNDBP1, CCNL1, CD244, CD274, CD34, CD53, CD69, CD9, CD93, CD96, CDKN1A, CHMP1B, CHST1, CHST15, CHSY1, CIC, CKMT1A, CLEC2D, CMTR1, CSF1, CSF2RBP1, CTSE, CTSG,
CX3CR1, CYP1B1, CYTH3, CYTIP, DBP, DCAF5, DDX41, DENND1C, DENND6B, DTX3, DUSP1, ELOVL5, EMB, EMP1, ERRFI1, FAM76A, FAU, FERMT2, FGL2, FKBP5, FLI1, FLII, FXYD5, GALM, GLO1,
GNGT2, GOLGA3, GPR137, GPR141, GPR146, GPR176, GPR65, GRAMD4, GRM6, GZMM, HGFAC, HIC1, HIF1A, HK2, HRC, HS3ST1, HSP90B1, HVCN1, IDE, IFITM2, IL10RA, IL2RA, INTS1, IRS2, ITGB7,
JAML, JUNB, JUND, KAZALD1, KLF13, KLF6, KLF9, KLHL17, LAT, LBR, LCP1, LHFPL6, LMO4, LMTK1, LRPAP1, LTB4R, LY6E, LZTR1, MAP2K1, MARCHF8, MATK, MDFIC, MED28, METTL23, MGARP,
MIF, MIMS2, MMP7, MOCS2, MON2, MRPL40, MSN, MT1A, MTA2, MTRF1L, MTSS1, MYADM, MYH9, MYO9B, NCEH1, NCF4, NCOR1, NDUFA9, NEDD9, NFKBIZ, NLGN2, NOCT, NXPE4, OSGIN1, PANK2,
PAPSS1, PCF11, PDGFA, PECAM1, PER1, PHACTR4, PIGZ, PLEKHA2, PLGRKT, PLSCR1, PPA1, PPP1R15A, PRDX5, PXDC1, RAP1GAP2, RELL1, RGS1, RGS19, RGS9, RHBDD1, RHBDL2, RPL27, RPP25, RUNDC3B, RUNX1,
S100A6, SAMD9L, SATB1, SAV1, SBK1, SCARF2, SDE2, SEM1, SGPP1, SHISA2, SLC20A1, SLC23A2, SLC35A4, SLC35B4, SLC6A8, SLCO2B1, SMARCC2, SMIM15, SMIM3, SNRNP200, SPINT1, SPTSSA, SQSTM1, STAU2, STK17B,
STX4, SULT1A1, TBC1D10C, TBC1D8, TBK1, TESC, TGFBRAP1, TIAM1, TJP1, TMEM126A, TMEM154, TMEM185B, TMTC2, TNFAIP3, TNFAIP8, TPI1, TRAF7, TRIM39, TSEN2, TSHZ3, TSPAN8, TTC27, TULP3, TYROBP, UBASH3B,
UBL3, VEZF1, VPREB1, VPS4B, VWA5A, VWF, XPA, XPO6, ZBTB2, ZC3HAV1, ZFAND2A, ZFP36L1, ZXDA

Experiment: AHR MUT MOUSE GSE44715 CREEDSID GENE 1467 DOWN
